Gene list: Normoxia Hypoxia Dental Pulp GSE118046 1
Species: Mus musculus
Database: Enrichr library RNAseq Automatic GEO Signatures Mouse
Study: GSE118046
Set type: genes differentially expressed between conditions of a GEO RNA-seq study

Up-regulated or higher (250):
Ank1, Hycc2, Aldoa, Gm15936, Tcaf2, Kdm4b, Pfkfb4, Sema3a, Zfp703, Cited2, Dpysl4, Zfc3h1, Mif-ps6, Plxna3, Tshz3, Bad, Slc5a3, Mdga1, Ak4, Tenm2, Gstm5, Hgf, Sde2, Ccdc80, Marcksl1,
Gfra2, Dclk2, Ppfia4, Mapk7, Col5a1, Cnot8, Adamts6, Adora2b, Mettl28, Gm29668, Aldh3b3, 2510039O18Rik, Ctxnd1, Col5a2, Sytl2, Btaf1, Ddhd2, Dnm1, Zfp395, Znrf1, Amph, Ralgps2, Crkl, Dhrs13, Eno2,
Fam13a, Fes, Rlf, Rnf5, Pdk1, Erc2, Tgfbr1, Afap1l1, Chsy1, Zfp654, Myh10, Pfkfb3, Rsbn1, St6galnac5, Gm5270, Malt1, Col4a2, Stxbp6, Gm16103, Plekhg2, Slc35e1, Klhl13, Nrep, Ube2o, Nog,
Mdm4, Pfkp, Plod2, Notch3, Btbd3, 2310022B05Rik, Clec11a, Pgk1-ps3, Vgll3, Cd248, Gm12696, Pgk1-rs7, Gpi-ps, Tnc, Brwd3, Fchsd1, Cilk1, Junb, Slc2a3, Smim3, Bnip3, Prss23, Mpp2, Aldoart2, Nyap1,
Bcl11a, Srrm1, Egln3, Gys1, Lctl, Hspb7, Utrn, Lbh, Narf, Adm, Fam168a, Kdm5b, Slc38a5, Rgs2, Ccdc50, Pofut4, Gm16439, Gm8709, Mnmip1, Errfi1, Zfp609, Tll2, Jun, Gpi1, Epb41l2,
Rab20, Pgam1-ps2, Tnip1, Paip2, Loxl2, Ppp2r5b, Ptgs2, Loxl1, Slc2a1, Yeats2, Stc1, Ubxn7, Dio2, Hk2, Eeig2, Kxd1, Myzap, Wdr45b, Shox2, Kdm2a, Kdm3a, Tmod3, Kcns1, Rdh5, Tars3, Col5a3,
Klf7, Rela, Tcaf1, Wdr54, Uba5, Pds5b, Fam219a, Tent5a, Appl1, Tcaf3, P4ha1, Ctnnd2, Egln1, Gm14676, Rnf122, Plagl1, Ing2, Fosl2, Ptprf, Acbd5, Pkp3, H1f0, Ubl3, Ccdc9, Dars1,
Samd4, Filip1l, Mef2c, Zfp653, Mettl26, Sap30, Pgk1, Gm14927, Lnpk, Mims1, Gm5537, Tle3, Slc35f3, Galnt5, Ddx3y, Gm9791, Shroom3, Crabp2, Rsrc1, AI593442, Tmf1, Tead3, Nab2, Wipf1, Drc8,
Alkbh5, Trps1, Gm27047, Tent4a, Dennd5a, Sncaip, Bckdk, Tek, Slc16a3, Nktr, Zfp60, Nhs, Dipk2a, Dpf3, Myl6, Synpo2, Otud7b, Tpd52, Map2k1, Ddx41, Dlx4, Cxcl12, Prkcsh, Zfp292, 4833439L19Rik,
Cblb, Gm16297, Map4k5, Gm12752, Adamts2, Cacng2, Myef2, Plekha2, Cep112, Shroom2, Smarca1, Gem, Chsy3, Sema4b, Zfp451, Rbfox2, Gper1, Gm5210, Cyba, Mterf4, Dlg4, Pfkl, Pan3, Itprid2

Down-regulated or lower (250):
1700123O20Rik 2310022A10Rik 3110009E18Rik Abhd16a Acaca Acp6 Afg1l Akap1 Alas1 Alg3 Ano10 Ap1ar Ap3d1 Ap3m1-ps Arl8b Asnsd1 Atp13a1 Atp2a2 Atp6v1b2 Atp6v1e1 Atp6v1h Atxn2l B3galnt1 BC003965 BC052040
Btf3l4 Ccser2 Cd276 Cd63 Cdc42ep3 Cdk2ap2 Cdk4 Cebpg Chac1 Chst2 Clcn3 Clcn5 Cpeb2 Dcaf17 Derl2 Dgcr6 Dhcr7 Dnajb11 Dnajc10 Dolk Dpagt1 Ebag9 Efr3a Ei24 Eif2ak3
Eif3c Elmo2 Elovl5 Elovl6 Epas1 Erp44 Exosc1 Fam13b Fars2 Fasn Fdps Fgd6 Ficd Fzd5 Gars1 Gatb Ghitm Gm11224 Gm11637 Gm12161 Gm32111 Gm37784 Gm5320 Gm5551 Gm6781
Gm7785 Gm8163 Gm9826 Got1 Gpcpd1 Gphn Gtf2h1 Hivep1 Hmgcr Hmgcs1 Hps5 Hspa9 Hyou1 Ide Idi1-ps5 Ifrd1 Insig1 Ints9 Ipo13 Irf1 Itga2 Itga6 Itpka Ivd Jakmip2
Kcng1 Kitl Klf12 Klf4 Lamtor1 Larp1 Ldlr Lhfpl2 Lpin1 Lrpprc Lyset Magi1 Magt1 Manf Mars1 Mat2a Mcoln1 Mettl8 Mid1ip1 Mid2 Mif4gd Mocs1 Mrrf Msmo1 Mtx2
Napa Nars1 Nle1 Npl Orc4 Ostm1 Pank3 Parp12 Pcyt2 Pdcd2 Pde10a Pdik1l Pef1 Pepd Pgd Pi4k2a Pip4k2a Pip4k2c Pip4p1 Pip4p2 Plau Plk3 Plpbp Plrg1 Pms1
Pomt2 Ppard Ppt1 Prex1 Psen2 Lars1 Pycr2 Pygb Rab10 Rab7 Rala Relch Rftn1 Rhbdd3 Rnf123 Rnf14 Rnf19b Rnft1 RP23-120M17.1 RP23-6C3.3 RP24-445L16.4 Rpl10a Rpl3-ps2 Rpsa-ps11 Rtraf
Scamp3 Scap Sdf2l1 Sec23ip Serpine2 Sh2d5 Shisa3 Sir2l1 Slc1a4 Slc25a33 Slc30a1 Slc31a1 Slc35a5 Slc35f5 Slc35f6 Slc36a1 Slc38a7 Slc45a4 Slc66a1 Slc7a11 Slc7a8 Slc9a8 Smarce1-ps1 Snn Snx19
Snx8 Sox9 Spata2 Sphk2 Spns1 Sqle Stam Steap3 Strbp Stt3b Stx3 Supv3l1 Sycp2 Taldo1 Tango6 Tars1 Tbc1d2 Tbl1x Tfb1m Thnsl1 Tm7sf3 Tmem127 Tmem181b-ps Tmem183a Tmem185b
Tmem9b Tmtc1 Tmx3 Top1 Tor3a Tox2 Triap1 Trim27 Trub2 Txndc11 Txnrd1 Ubap2l Ubb Usp36 Vac14 Vps18 Vps50 Wars1 Washc3 Wdr7 Wrap73 Xbp1 Yars1 Zfp622 Zfp706
